Gene list: BRD-K23393992
Species: Homo sapiens
Database: Harmonizome dataset LINCS L1000 CMAP Chemical Perturbation Consensus Signatures
Set type: small molecule perturbation
Association: gene-small molecule associations by differential expression of gene following small molecule perturbation
Measurement: gene expression by L1000 assay

Increased expression (42):
- GATM (glycine amidinotransferase)
- APBB2 (amyloid beta precursor protein binding family B member 2)
- VDAC1 (voltage dependent anion channel 1)
- TUBA1B (tubulin alpha 1b)
- HSD17B10 (hydroxysteroid 17-beta dehydrogenase 10)
- ZBTB6 (zinc finger and BTB domain containing 6)
- SUPV3L1 (Suv3 like RNA helicase)
- PDGFD (platelet derived growth factor D)
- XIC (X chromosome inactivation center)
- LYN (LYN proto-oncogene, Src family tyrosine kinase)
- DUSP3 (dual specificity phosphatase 3)
- ARPC1A (actin related protein 2/3 complex subunit 1A)
- PLSCR1 (phospholipid scramblase 1)
- SGK1 (serum/glucocorticoid regulated kinase 1)
- LHFPL6 (LHFPL tetraspan subfamily member 6)
- IMPA2 (inositol monophosphatase 2)
- LMO2 (LIM domain only 2)
- VPS8 (VPS8 subunit of CORVET complex)
- WDR70 (WD repeat domain 70)
- CELA2A (chymotrypsin like elastase 2A)
- DNAJA3 (DnaJ heat shock protein family (Hsp40) member A3)
- MEOX2 (mesenchyme homeobox 2)
- NR2F6 (nuclear receptor subfamily 2 group F member 6)
- RHOQ (ras homolog family member Q)
- TSPAN8 (tetraspanin 8)
- SOD3 (superoxide dismutase 3)
- CLIC3 (CLIC family member 3)
- PRSS3 (serine protease 3)
- RER1 (retention in endoplasmic reticulum sorting receptor 1)
- GSTM5 (glutathione S-transferase mu 5)
- FBXL8 (F-box and leucine rich repeat protein 8)
- MREG (melanoregulin)
- BMAL2 (basic helix-loop-helix ARNT like 2)
- MKNK1 (MAPK interacting serine/threonine kinase 1)
- TBCCD1 (TBCC domain containing 1)
- PNLIP (pancreatic lipase)
- CTRB2 (chymotrypsinogen B2)
- CELA3A (chymotrypsin like elastase 3A)
- CD36 (CD36 molecule (CD36 blood group))
- PLSCR3 (phospholipid scramblase 3)
- STRAP (serine/threonine kinase receptor associated protein)
- LRRC20 (leucine rich repeat containing 20)

Decreased expression (72):
RPS4Y1, ELOVL6, SSTR3, SLC1A4, PSMD9, NVL, TSPO2, PSMD4, SKAP1, CACNA1B, JMJD6, DDX3Y, EDEM1, TSHB, MC1R, FOXN3-AS2, LSM5, GRAP, PRG3, CLXN, CD28, RIPK4, TMPRSS4, CD3G, TMSB4Y,
KDM5D, LIM2, ASCL3, ADAM20, AKAP13, INSRR, HUNK, PCDHGB5, CRYGB, GMEB1, DNAI1, DPM3, SLC34A1, TTTY15, SLC24A2, IL9R, MAST1, PDE9A, FOLH1B, GPATCH3, SPTBN4, EIF1AY, SLC35B1, MPPED1, IPCEF1,
APBA1, ZNF771, MPDZ, HIVEP2, CCL16, TWF1, CISD1, CCL27, DOK3, CD8A, MATN1, NEIL1, MYDGF, PFDN2, C11orf16, CLK3, OR6A2, HACD1, KIF26B, MRPL9, IL16, PDE1B
